Organism: Homo sapiens
Source: Harmonizome dataset NIBR DRUG-seq U2OS MoA Box Gene Expression Profiles
Set type: drug perturbation
Association: gene-drug perturbation associations by differential expression of gene following drug perturbation
Measurement: gene expression by RNA-seq

Increased expression (13):
RHOG, PHPT1, GAPDH, TNNI3, MYL2, C19orf33, MVP, LSM7, MYL6, NDUFA3, YIF1B, PTPMT1, LBHD1

Set: AE-71-VB70_1uM
Dose=1uM, Dipyridamole, Phosphodiesterase III Inhibitors;Adenosine Transporter Inhibitor;Phosphodiesterase V (PDE5A) Inhibitors targeting ADA, SLC29A1, SLC29A2, PDE2A, PDE5A, ENPP6 (Novartis, 3108)
Link: https://pubchem.ncbi.nlm.nih.gov/compound/3108
